# VIPR1 knockdown 96h MCF7

Organism: Homo sapiens
Source: Enrichr library L1000 Kinase and GPCR Perturbations
Set type: genes differentially expressed after knockdown, knockout, mutation or overexpression of the named gene
Resource: https://clue.io/

Up-regulated or higher (300):
ATP1B2, NECAB3, ADAMTS13, RHPN1-AS1, EDC3, TAS2R14, MGAT5, CCR3, PIN1P1, PPP1R9A, RBMXL2, GUCY1A2, ARHGEF7, TRMT1, MAPKAPK5-AS1, APOC3, NKAIN1, RASL12, PCDHGA8, C1orf54, KIF3B, UQCC1, FBXW10B, GABRQ, C22orf31,
TNP2, FBXO24, SPATA6, PPY2P, MOSPD3, CREM, CD2BP2, DNAJC4, UBQLN3, KAT2A, SH3GLB1, ARMH3, CHRNA4, BIN3-IT1, ATP6V1D, KRT8, CCT8L2, GSTA3, TUBB7P, NR2E3, GPSM3, SHCBP1L, TBCD, CTAGE11P, SACK1E,
ZFHX2, CFAP74, GABRB2, EPO, GRM1, HTR4, ZNF23, MMP28, PCDHB8, MYCNOS, TBC1D12, ZNF154, PLCH1, UNC13A, TTC1, DTWD1, SPATA1, PTPN7, USH2A, ESPN, CABP2, PRDM9, TRIM45, CCAR2, ZC3H7B,
IFI44, B3GALT1, APOBR, DTX3, ME2, RREB1, DFFB, CUX2, ZNF839, SLC6A11, H2AC18, RUSC2, ENY2, ADRA2C, CDKL5, CCDC40, DBP, H3C1, ROR2, WNT2B, INE1, SNTG2, LRRC3, LMOD1, AGRP,
ZNF221, NPY6RP, LPAL2, MFSD11, LILRP2, RIMS2, H2AC4, B9D1, RCVRN, EPCIP, ADORA1, RS1, SOX2, SHBG, AGBL2, CUL7, RTCA, FHL5, NEUROG1, MAPK11, EFNA2, ENPEP, PPP6R1, ALDOC, NSUN5P1,
LOC145678, KCNA10, RBMX2, FGF20, DRD2, CCT8, GCKR, MEOX1, PDIA2, TSKS, IRF8, WDR74, GRIN1, MC3R, OTC, NOVA2, MON1B, LOC100507164, SIRT5, PPM1E, GDF5, CYCS, NDOR1, CCDC85B, RABGGTA,
EXOSC1, FGF22, WNK1, GATA3, TEX28, PMVK, MAP1A, CENPC, MEF2C, RPL41, APOO, RPS18, PRY, CFAP46, ANKMY1, HIGD2A, TBX5, KLHL35, NOS1, CHAT, MLLT10, PRDM8, TUB, ADARB2, POLL,
MFGE8, APEX2, MYLK, CBX2, VAMP4, OR1F2P, PLPPR3, CDK5RAP3, NDUFV1, BMP8B, ZPR1P1, CXXC1, SPPL2B, B4GALNT1, OR51E2, TMEM53, IFT56, WBP1L, MIP, MGAT4C, SLC1A7, FAM120A, ZNF446, IQCK, P2RX6,
ACR, DEF8, OR3A1, SLTM, PRKACA, DNAH9, MAPK4, RPGRIP1, USE1, PPP1R2C, RPS19, DYNC2LI1, LPA, NDST1, TFDP2, ERN1, TNS1, CERK, HS6ST1, CNGB1, LRIT1, SLC24A1, CHST5, CFAP43, ALX4,
HIGD1B, PPIL6, KCNK15, FETUB, NBR2, RAB40A, RBM28, GRIP1, RARS1, TAF13, PSORS1C1, FLJ11292, MRNIP, WNT6, PCDHA2, ADGRL4, CUL9, HEXA, TFDP3, PYROXD1, MTHFD2L, KCNJ5, QTMAN, KRT19P2, TREM2,
NR1H2, DNAI7, JAK3, GRID2, CASS4, CHMP5, TTYH1, PCDHA9, RAB40AL, AKAP4, FLJ20712, RSPH14, CDC42BPA, RAD17, CCDC57, SCRT1, UTP14A, ALPK1, ENTREP2, RSL24D1, CPSF1, MAU2, CAT, PMFBP1, CBARP,
SLA, MAML3, PHF20L1, MS4A2, ADCY1, DPH5, TBX1, WDR59, IL11RA, ZNRF4, TTLL7, PGK2, CXCR4, GPR4, PRDM16, TRBV10-2, CEP164, PIGP, PKD1L1-AS1, CHST8, ARHGAP4, OGA, RDH16, ARFGAP3, FKBPL

Down-regulated or lower (300):
RBM25 GNA11 MRPS35 ZNF813 RPS15A CCNF RAB2A AAK1 PTPN12 CBX5 CCL22 CASP2 PSMC4 PPP4R3A SSNA1 TFAM BMP1 ZNF202 ZNF273 SERPINB6 TMEM109 SYT2 CHRNB2 KYAT1 STAT2
ZNF132 RNF185 SFT2D2 CDC25A ZNF142 CUL2 GSPT1 MGA HAP1 EPM2A RPL27 LIMD1 GPR35 PSMD2 DDX56 PAPOLG LPAR2 POTEKP LRRFIP2 AVPR1B PXN DDX17 GPATCH4 TNR GMPPB
ZNF696 KANSL1L BCAS3 ZWILCH GTF2IRD1 RIF1 SLC35A3 PLAUR USP9Y GDAP2 ACTN3 SQSTM1 MTNR1B SLC35B1 PCDHGB5 HYAL4 RMND5A KDELR2 NUP85 MYOD1 TUBD1 ADAM20 MINK1 EIF2AK1 ZNF143
AIRE CDSN HRH3 ULK4 EIF4EBP2 MRPL16 TUBB GRN CLIC4 CARD10 KAT7 TRIM44 CHD7 SPSB3 LIMK1 GLE1 EPHX3 SETD4 SPATS2L NPAT DOLPP1 RPS13 NCK1 YIPF4 FLNB
HIPK3 SPTLC1 ACADL CNMD ASB7 RPS29 GSN-AS1 CAPZA1 TMPO RPL34 ARHGEF10L SLC19A4P TOPORS VPS8 CDK6 DIO3 B4GALT1 LHX5 CHRNE BMPR1A HNRNPA0 MOBP SLC39A9 STK25 APBA1
TMEM127 ADCY3 CD8B MSLN TMEM9B ILK STK38 RNMT WFS1 VPS35L CBR1 TMEM254 PRSS22 TRIP10 BCR SRPX2 ITGB5 CSN2 FRMD4B BCL7B SLC16A4 TCL6 RCAN3 DNM1 RC3H2
CYP2R1 SEMA6A FASTKD4 MORC3 ITFG1 SLC5A6 DNASE1 LIM2 RBM15B OIP5 ERBB3 OSBP ENSA MYL3 NR2F2 NUMB PTBP3 CYP2C8 TRIM32 VPS54 IGF2R KHDC1L STAT4 CSNK1G1 AKT3
AGL PRRC2B RAP2B NRBP1 GDF15 RPL7A SLC25A37 PTAFR TRPC1 SAFB ZNF266 SRR YIPF1 TRAV8-3 TTTY14 CDC6 NCBP2 CLTC SORT1 PSMD7 AGFG2 ABHD4 GMCL1 SCARA3 DOK4
FOSL1 NPY GABRG3 LSG1 POLQ CCDC28B NAV2 GPR19 MON2 MYH6 PAK1 NDUFB6 CEP85 TUBA3C YY2 ZDHHC13 COX16 KLHL20 LUZP1 PIK3R4 ADAM11 RFC5 ARHGAP24 PSMB1 RDH8
FEZ1 RPS10 RHBG NOD2 NUP214 GORASP1 KIF20B PIP5K1C IFNA10 VPS26A KLHDC10 SLC9A5 LRP1 ARHGEF12 SPAG4 KLRD1 C2orf72 TBC1D15 ELP6 ANKLE2 DVL3 GPATCH8 DIABLO PLS1 IQCE
TSPAN1 TSC22D2 SMARCC2 ZNF510 API5 SOSTDC1 LGALS14 IFNGR2 MIER2 DNAJC6 IKZF2 KLHL21 TUT7 BLCAP SETX TAS2R7 RASA4 WNT8B PROZ GAPVD1 RPS27 RPH3AL ANKRD2 YJU2 GSTP1
ATXN7L1 SMAGP AAGAB NLRX1 EIF4G2 AMACR BPHL YKT6 RNPEPL1 SRSF1 RABL6 SLC61A1 RPS24 ZNF79 AGTR1 NRP1 RABGAP1 DCP1A FLII DNMT3L WDR62 CBL RPLP0 SLC44A1 CAPN11
